UBAP1
Homo sapiens, Harmonizome dataset CM4AI KOLF21J CRISPRi Gene Perturbation Atlas

ubiquitin associated protein 1. This gene is a member of the UBA domain family, whose members include proteins having connections to ubiquitin and the ubiquitination pathway. The ubiquitin associated domain is thought to be a non-covalent ubiquitin binding domain consisting of a compact three helix bundle. This particular protein originates from a gene locus in a refined region on chromosome 9 undergoing loss of heterozygosity in nasopharyngeal carcinoma (NPC). Taking into account its cytogenetic location, this UBA domain family member is being studies as a putative target for mutation in nasopharyngeal carcinomas. Multiple alternatively spliced transcript variants encoding different isoforms have been found for this gene. [provided by RefSeq, Jan 2010] (NCBI Entrez Gene Database, 51271)

Set type: gene perturbation
Association: gene-gene perturbation associations by differential expression of gene A following perturbation of gene B
Measurement: gene expression by RNA-seq

Increased expression (256):
TIE1, DYDC2, TPTE2, ACAN, SPINT4, LYG1, TM4SF1, XKR3, BTNL8, KLK6, C17orf78, TNFSF13, THBD, TCEA3, KCNRG, CHRM4, CARD18, CCDC177, DIO1, FYB2, RASL10A, NAT16, GTSF1, DNAAF8, GJB1,
GPR183, SGCG, KCNK9, EYS, GLYAT, DCAF4L1, HES4, NLRP7, UGT1A8, SLC46A1, ROBO4, GNLY, SPAM1, PRICKLE4, AKR1C2, PDIA2, PCDHB9, NPPC, OR10A2, TNFRSF9, USP50, HCST, TDRKH, SHISA7, SYCE3,
NUDT18, LRRIQ4, TAS2R13, SFTPD, HAS1, C11orf87, CD300A, CEP295NL, EFNA1, OLFM4, OLFM2, CCDC38, RSPO3, NEU4, TRIM73, SULT6B1, DNAAF19, BEND5, AANAT, CCER2, ALX4, LDB3, SLC2A9, TMPRSS7, F5,
ASZ1, MMD2, ST6GALNAC1, MCHR2, GBP4, LRRC8C-DT, CSP2, CFAP73, CFAP299, MAJIN, JHY, EOLA1, DNAI7, MYORG, STYXL2, SAMD15, IL1R1, SAA2, SLC35D3, LIPJ, P2RY8, SRL, TPBGL, HMGCLL1, RNF17,
LURAP1L, SOX1, NAPSA, GGT5, OLAH, SCRT2, CELA2A, CCR9, CCR3, PRR4, C6orf118, SCIMP, NHLRC1, OVOL3, FLT3LG, CCDC92, SCGN, ALOX15B, POF1B, ZDHHC11B, PIH1D2, THTPA, BTNL9, CXCR4, OR5H14,
FAM163B, INHA, RGSL1, KLF2, KCNK3, TBC1D28, PTGDR, MAPK11, ACSM1, LRRC36, FOXP2, PDCL2, LRRC43, TMEM132D, WFDC5, HPX, TPSB2, LHX2, CALY, HLA-G, SERPINB3, LAMB3, ADAM12, SMPD1, C22orf31,
GOLGA8H, DAPL1, OTOP2, CRYBA4, APBB1IP, VWA3A, CYP26B1, P2RX3, LRRK2, UTS2R, PTPN22, SPEF1, CFAP61, SIDT1, THEM5, CTAG2, CGA, ISLR2, ABCD4, CCDC166, GHRH, ICAM4, LPO, NELL1, SDSL,
ST18, CYP4B1, APOL4, POTEJ, MYO1A, MPP4, CFAP53, GPRC5D, FAM9B, BTBD19, RAPGEFL1, CREB1, ACTB, TIMM17A, EEPD1, PPM1G, NUS1, SMCR8, TET3, COMTD1, GNAZ, CCAR2, BAZ1A, IMP4, BRF2,
ZIC1, KLHDC8B, ZNF491, OPLAH, SMIM10, ATP6V1D, FSCN3, ATP5MG, TNFRSF10A, GINS1, ASNS, ANGPT2, VPS16, AZIN2, CRIPTO3, DEPDC5, GPAT3, PVALEF, F8A1, ACOX2, PLAC8L1, ZNF723, INSYN2B, EXOC3L2, MAP1LC3B2,
PIN4, ATP2A2, BMP6, AKT1S1, GALM, PDAP1, GEMIN7, SLC26A6, ANKHD1, NDUFB6, UBFD1, RBAK, PNPLA2, PARD6B, CALCRL, PIP4K2C, G6PC3, RCBTB2, TNK1, SLC7A5, TEX2, SMIM11, ATP2C2, SPDL1, MED10,
ACTG1, MSANTD3, MAGT1, ZNF496, SPEG, ZNF207

Decreased expression (108):
- ANKRD6 (ankyrin repeat domain 6)
- LRATD1 (LRAT domain containing 1)
- LGALS9 (galectin 9)
- VWC2 (von Willebrand factor C domain containing 2)
- CEACAM19 (CEA cell adhesion molecule 19)
- AXIN2 (axin 2)
- HIVEP3 (HIVEP zinc finger 3)
- SLC47A2 (solute carrier family 47 member 2)
- TMED6 (transmembrane p24 trafficking protein 6)
- CLVS1 (clavesin 1)
- GET3 (guided entry of tail-anchored proteins factor 3, ATPase)
- SSX2IP (SSX family member 2 interacting protein)
- ZNRD2 (zinc ribbon domain containing 2)
- ABCF2 (ATP binding cassette subfamily F member 2)
- MOGAT3 (monoacylglycerol O-acyltransferase 3)
- ARRDC2 (arrestin domain containing 2)
- GPR78 (G protein-coupled receptor 78)
- EPHX4 (epoxide hydrolase 4)
- LMO2 (LIM domain only 2)
- LYST (lysosomal trafficking regulator)
- SLC5A11 (solute carrier family 5 member 11)
- ZNF492 (zinc finger protein 492)
- TCP11L2 (t-complex 11 like 2)
- XKRX (XK related X-linked)
- NBPF14 (NBPF member 14)
- SEMA3G (semaphorin 3G)
- TFF3 (trefoil factor 3)
- DMBX1 (diencephalon/mesencephalon homeobox 1)
- FAM178B (family with sequence similarity 178 member B)
- UNC5CL (unc-5 family C-terminal like)
- GPX2 (glutathione peroxidase 2)
- CCDC81 (coiled-coil domain containing 81)
- SYCP1 (synaptonemal complex protein 1)
- SERTAD1 (SERTA domain containing 1)
- AMIGO1 (adhesion molecule with Ig like domain 1)
- IL11 (interleukin 11)
- TIGD3 (tigger transposable element derived 3)
- AURKC (aurora kinase C)
- LPAR5 (lysophosphatidic acid receptor 5)
- PSORS1C2 (psoriasis susceptibility 1 candidate 2)
- C22orf23 (chromosome 22 open reading frame 23)
- KCNA3 (potassium voltage-gated channel subfamily A member 3)
- HCLS1 (hematopoietic cell-specific Lyn substrate 1)
- KPNA7 (karyopherin subunit alpha 7)
- GARIN1B (golgi associated RAB2 interactor 1B)
- KDM4C (lysine demethylase 4C)
- PMVK (phosphomevalonate kinase)
- SMIM1 (small integral membrane protein 1 (Vel blood group))
- PLEKHF2 (pleckstrin homology and FYVE domain containing 2)
- SLC25A14 (solute carrier family 25 member 14)
- PABIR3 (PABIR family member 3)
- PPL (periplakin)
- SLAIN1 (SLAIN family member 1)
- KCNK17 (potassium two pore domain channel subfamily K member 17)
- PPP4R2 (protein phosphatase 4 regulatory subunit 2)
- DPYSL4 (dihydropyrimidinase like 4)
- PNPLA5 (patatin like domain 5, triacylglycerol lipase)
- LY6E (lymphocyte antigen 6 family member E)
- ANO4 (anoctamin 4)
- SNX15 (sorting nexin 15)
- JMJD4 (jumonji domain containing 4)
- LRRC45 (leucine rich repeat containing 45)
- MAFF (MAF bZIP transcription factor F)
- DNAI3 (dynein axonemal intermediate chain 3)
- PELI1 (pellino E3 ubiquitin protein ligase 1)
- GABRB3 (gamma-aminobutyric acid type A receptor subunit beta3)
- SRGAP2C (SLIT-ROBO Rho GTPase activating protein 2C)
- OTULINL (OTU deubiquitinase with linear linkage specificity like)
- FAM110A (family with sequence similarity 110 member A)
- WDR49 (WD repeat domain 49)
- OSCP1 (organic solute carrier partner 1)
- PRRT3 (proline rich transmembrane protein 3)
- PACS1 (phosphofurin acidic cluster sorting protein 1)
- ERICH2 (glutamate rich 2)
- SAC3D1 (SAC3 domain containing 1)
- DNAJC18 (DnaJ heat shock protein family (Hsp40) member C18)
- STK32B (serine/threonine kinase 32B)
- LSM2 (LSM2 homolog, U6 small nuclear RNA and mRNA degradation associated)
- TOMM22 (translocase of outer mitochondrial membrane 22)
- RADX (RPA1 related single stranded DNA binding protein, X-linked)
- SELENBP1 (selenium binding protein 1)
- FAM13C (family with sequence similarity 13 member C)
- BBOF1 (basal body orientation factor 1)
- PAAF1 (proteasomal ATPase associated factor 1)
- FAM110C (family with sequence similarity 110 member C)
- GTF2H3 (general transcription factor IIH subunit 3)
- CGNL1 (cingulin like 1)
- TAS2R4 (taste 2 receptor member 4)
- TMEM51 (transmembrane protein 51)
- ANAPC16 (anaphase promoting complex subunit 16)
- RBM6 (RNA binding motif protein 6)
- POM121C (POM121 transmembrane nucleoporin C)
- NATD1 (N-acetyltransferase domain containing 1)
- ZBTB12 (zinc finger and BTB domain containing 12)
- MRPL57 (mitochondrial ribosomal protein L57)
- FAM120B (family with sequence similarity 120 member B)
- CENPU (centromere protein U)
- POLR2D (RNA polymerase II subunit D)
- SEMA5B (semaphorin 5B)
- ZNF83 (zinc finger protein 83)
- ASIP (agouti signaling protein)
- TRAF4 (TNF receptor associated factor 4)
- SLC6A8 (solute carrier family 6 member 8)
- IL1RAPL1 (interleukin 1 receptor accessory protein like 1)
- CCDC146 (coiled-coil domain containing 146)
- CACNB1 (calcium voltage-gated channel auxiliary subunit beta 1)
- LEMD1 (LEM domain containing 1)
- PTGR2 (prostaglandin reductase 2)
